PD173074 1401 human GSE52452 sample 2578
Homo sapiens, Enrichr library Drug Perturbations from GEO

Study: GSE52452
Set type: genes differentially expressed after treatment with a drug or compound
Resource: http://www.ncbi.nlm.nih.gov/geo/

Up-regulated or higher (161):
UPK1A SLC14A1 DDX60 SLC9A4 INTS6L IGFBP5 BAMBI CYP4Z1 STAT2 CYP1A1 CACNA1D ANOS1 ACE2 SELENOP PSMB9 KMO MIR224 MIR570HG YPEL5 UBA7 UGT2B15 PKIB CMYA5 CNTN3 ARRB1
TMPRSS2 CTSS ALDH1A1 TSPAN5 ZNF254 POF1B CLEC12B ACER2 GBP3 TMEM140 TP53INP1 RHBDL2 FREM1 CYP4B1 MGAT4A PIK3R1 TRIM31 SEMA6A CFB FLRT2 MUC20 OVCH2 FBLN1 CYP3A5 ERC1
GOLGB1 KAT2B KLHL24 APOL4 PARP14 TLE1 SPTLC3 MB21D2 NRXN3 COL4A4 GSN GSTA1 CLEC12A KCND2 SESN3 CFD ATP8A1 CDH26 SAMD12 SELENBP1 ERV3-1 PPFIBP2 FHIP1A UCP2 LIFR
CTSK GABARAPL1 KLHL4 ATOSA PDCD4 COL4A3 IFIT3 NAALADL2 SLC49A4 LOC100131541 SNX31 SYTL2 PPP1R3B ABCB1 TLR3 SCNN1G FYB1 ADHFE1 ROBO1 IRF1 VGLL1 CYP1B1 FLJ16734 OR5P2 TOX3
OLFM4 ASPA FOXP1 GSTA3 TNFSF10 CA2 ACSM6 SMPDL3A PIK3R3 IL1R1 IGHD GBP2 LGALS3 CABYR OCR1 PSMB10 GIMAP2 TMPRSS11E STARD4 CYP4Z2P GALM LOC100287869 PLA2G10 CPA6 MUC1
PELI1 ZNF117 HPGD FSIP2 UST IFIT2 ARHGAP42 TOP2B PLAAT4 PM20D1 FBXO32 SLC2A12 KDM7A PLA2G2A TRIM22 GSDMB PRO2012 IGHA1 BLNK ATL1 JMY TNFAIP8 GBP4 GSTA2 MCCC1
DAB2 MPPED2 OR5P3 SCNN1B OLR1 CCDC146 ADTRP LRP1B ADAM20 LXN CTSO

Down-regulated or lower (439):
ABCB11 ADCY3 ANLN ANP32E ANXA10 ARHGAP11A ARHGAP11B ARHGAP19 ASF1B ASPM ATAD2 ATAD5 AUNIP AURKA AURKB BAG2 BARD1 BIRC5 BLM BNIP3 BRCA1 BRCA2 BRIP1 BUB1 BUB1B
C18orf54 C19orf48P C4orf46 C5orf34 CAD CCDC15 CCDC34 CCNA2 CCNB1 CCNB2 CCND1 CCNE1 CCNE2 CCNF CD44 CDC23 CDC25A CDC25C CDC45 CDC6 CDC7 CDCA2 CDCA3 CDCA4 CDCA5
CDCA7 CDCA8 CDK1 CDK2 CDKN3 CDT1 CEACAM1 CENPA CENPE CENPF CENPH CENPI CENPK CENPL CENPM CENPN CENPO CENPQ CENPW CEP128 CEP152 CEP55 CEP78 CGAS CHAC2
CHAF1A CHAF1B CHEK1 CHEK2 CHRNA5 CIP2A CIT CKAP2 CKAP2L CKS1B CKS2 CLSPN CMSS1 CNTN1 CREG2 CTNNAL1 CTPS1 CTSE CYP24A1 CYTOR DCLRE1B DDIAS DDX21 DEGS1 DEPDC1
DEPDC1B DHFR DHRS9 DIAPH3 DLGAP5 DNA2 DNMT1 DONSON DPYSL3 DSCC1 DSN1 DTL DTYMK DUSP6 DUT E2F7 ECT2 EIF5A2 EME1 ERCC6L ERRFI1 ESCO2 ESPL1 ETV4 EXO1
EXOSC2 EXOSC8 EXOSC9 EZH2 FAM111B FAM216A FANCA FANCB FANCD2 FANCG FANCI FANCM FBXO5 FEN1 FIGNL1 FIRRM FOXM1 GINS1 GINS2 GINS3 GINS4 GJB5 GJC1 GPAT3 GPSM2
GSDMC GSTCD GTSE1 H1-3 H1-5 H2AC12 H2AC13 H2AC14 H2AC15 H2AC16 H2AC17 H2AC21 H2AC4 H2AC7 H2AC8 H2AX H2AZ1 H2BC10 H2BC13 H2BC14 H2BC3 H2BC6 H2BC7 H2BC9 H3C1
H3C10 H3C11 H3C13 H3C2 H3C3 H3C7 H3C8 H4C1 H4C12 H4C13 H4C14 H4C15 H4C2 H4C4 HAL HASPIN HAT1 HAUS1 HAUS8 HELLS HIRIP3 HJURP HMGB2 HMMR HROB
HSPA4L IKBIP IL18 IL7R IPO4 IQGAP3 ITGA2 ITGA6 ITGB3BP ITGB5 KIF11 KIF14 KIF15 KIF18A KIF18B KIF20B KIF22 KIF23 KIF24 KIF2C KIF4A KIFC1 KNL1 KNSTRN KNTC1
KPNA2 KRT6A KRT6B KRT6C LETM2 LIN9 LMNB1 LOC81691 LRRC8C LYAR MAD2L1 MASTL MCM10 MCM2 MCM3 MCM4 MCM5 MCM6 MCM7 MCM8 MCTP1 MDC1 MELK MFSD2A MGME1
MIR19B1 MIS18A MKI67 MMD MMS22L MND1 MNS1 MPHOSPH9 MRTO4 MSH2 MTBP MTFR2 MTHFD1 MYBL1 MYBL2 MYC MYEOV MYO19 NASP NCAPD2 NCAPD3 NCAPG2 NCAPH NDC1 NDC80
NEIL3 NEK2 NEMP1 NETO2 NOC3L NRP2 NUF2 NUP107 NUP155 NUP93 NUSAP1 OIP5 ORC1 ORC6 OSGEPL1 OVOS2P OXCT1 PADI4 PAICS PARP2 PARPBP PBK PCLAF PCNA PHF19
PHTF2 PKMYT1 PLA2G4A PLEK2 PLK1 PLK4 PNP POLA1 POLA2 POLD1 POLD3 POLE POLE2 POLQ POLR1E POLR3G PPAT PPP4R4 PRC1 PRIM1 PRNP PROCR PRPS2 PRR11 PSAT1
PSIP1 PSMC3IP PTTG1 PUS7 RAB23 RACGAP1 RAD18 RAD51 RAD51AP1 RAD51C RAD54B RAD54L RANBP1 RFC2 RFC3 RFC4 RFC5 RFLNB RFWD3 RFXANK RIBC2 RNASEH2A RNF26 RPA2 RPGRIP1L
RRM1 RRM2 RTTN RUMY1 RUMY4 RUVBL1 S100A2 S100A3 SAAL1 SACK1D SACS SASS6 SCML1 SERPINB3 SERPINB4 SERTAD4 SFXN1 SFXN2 SGO1 SGO2 SHCBP1 SHMT1 SKA1 SKA3 SLC16A1
SLC1A3 SLC20A1 SLC25A15 SLC25A19 SLF1 SMC2 SMC4 SNORD22 SNORD25 SNORD27 SNORD28 SNORD30 SPAG5 SPC24 SPC25 SPDL1 SPRED1 SPRED2 STIL SUV39H1 SUV39H2 TACC3 TCF19 TCN1 TEX30
TGFB1 TICRR TIMELESS TIPIN TK1 TLR4 TMC7 TMEM106C TMEM109 TMPO TNFRSF10A TOP2A TOPBP1 TPX2 TRAIP TRIP13 TROAP TTF2 TTK TUBA1B TUBA4A TUBG1 TYRO3 UBE2C UBE2S
UBE2T UCK2 USP1 VRK1 WDHD1 WDR76 XRCC2 XYLB ZGRF1 ZNF367 ZNF485 ZNF850 ZRANB3 ZWINT
